Organism: Mus musculus
Source: Enrichr library RNAseq Automatic GEO Signatures Mouse
Set type: genes differentially expressed between conditions of a GEO RNA-seq study

Up-regulated or higher (250):
9330159F19Rik, Ablim2, Ackr1, Acot5, Acvr1, Adnp, Adra1d, Aebp2, Agfg2, Ano3, Anxa11, Api5, Apol7b, Arpc2, Arsj, Asb7, Baiap2, Banp, Bhlhe22, Bhlhe40, Boc, C1ql2, Cacna2d1, Cadm2, Camk2b,
Camk2n1, Camta1, Casp8ap2, Cbfa2t3, Ccdc6, Ccdc71l, Ccnd2, Ccnjl, Cdhr1, Cebpb, Cep97, Chrm4, Ckap4, Clmp, Clvs2, Cnnm1, Cnnm4, Cnot12, Cnot6, Cnst, Cpeb2, Cpox, Crim1, Crls1, Cry1,
Csnk1g2, Csnk1g3, Cxxc5, Cyp51, Cys1, Dagla, Dcakd, Dclk3, Ddi2, Ddit4, Desi2, Dgat2, Dnaja4, Dnajb5, Dnase1l2, Doc2b, Dpf1, Dpysl2, E2f3, Eif1b, Eif4e3, Elavl3, Elovl6, Enc1, Hlf,
Epha5, Faah, Fastkd5, Fbxo10, Fbxo28, Fgf13, Fibcd1, Foxn2, Foxo3, Foxo6, Gch1, Glg1, Glt8d2, GM21967, Gm2420, Gm45015, Gpr68, Gprc5b, Gria2, Gsg1l, Hecw1, Homer1, Hs2st1, Hs6st1, Icam5,
Igsf3, Il1r1, Ints8, Ip6k2, Ipcef1, Ipmk, Islr2, Itpka, Iyd, Jmjd6, Kcnc4, Kcng1, Kcnj3, Kctd4, Kctd6, Kdm7a, Klf13, Klf16, Klhl8, Ky, Lmo1, Lonrf2, Lratd1, Lrrc10b, Lrrc55,
Lrrtm4, Lurap1l, Lzts3, Mapk7, Marchf4, Mark2, Mblac2, Mfap3, Mmp24, Mtus2, Mvd, Mxd4, Naa16, Nab2, Napepld, Ncdn, Neurod2, Nmb, Nmt1, Nptx1, Nrp1, Nuak1, Nwd2, Ocln, Ogfod1,
Olfm1, Olfml2b, Otub2, P4ha1, Panx2, Paqr7, Paqr9, Pcdha12, Pde7a, Pdp1, Pdyn, Per2, Pgm2l1, Pla2g2f, Plk5, Ppp3ca, Prickle1, Prkaca, Prmt8, Prrt2, Ptpn9, Purb, Pygo1, Pygo2, Rab40c,
Ralbp1, Rap2a, Raph1, Rasa1, Rasd2, Rbfox1, Rbm12b2, Rflnb, Rhob, Rhobtb2, Rhou, Rmnd5a, Rnf149, Rnf168, Rph3a, Rtn4rl2, S100pbp, Samd8, Sart3, Sbk1, Scn1b, Sh3bp5, Sh3gl1, Sik2, Siral2,
Slc25a25, Slc25a51, Slc26a10, Smad1, Smim13, Snrpb, Sowaha, Spred1, Spred2, St3gal1, Stxbp6, Svop, Synpo, Syt7, Tanc1, Tef, Tent4a, Tiam2, Tle1, Tmem198, TMEM28, Tmem38b, Tmem64, Tmod1, Tnfrsf25,
Tollip, Trabd, Traip, Triap1, Trib2, Trim9, Trmt1l, Tsc22d3, Tspan5, Ttc23, Ttn, Txnrd1, Ubash3b, Unkl, Vps37b, Vstm2b, Vwa3b, Wipf2, Wscd2, Ypel2, Zbtb7a, Zfp189, Zfp667, Zmym1, Zswim6

Down-regulated or lower (250):
A2m, Abca1, Adgra1, Adgre1, AI607873, Ankrd28, Ankrd6, Apol7e, Aqp4, Arhgap45, Arpp19, Axl, B2m, Bcl2a1b, Bst2, Btg2, C1qa, C1qb, C1qc, C3, C4b, Capg, Ccl12, Ccl21d, Ccl5,
Ccl6, Cd22, Cd274, Cd300c2, Cd33, Cd34, Cd37, Cd3g, Cd48, Cd52, Cd6, Cd63, Cd68, Cd74, Cd82, Cd86, Cd9, Cdc42ep1, Cemip2, Chst9, Clcn5, Clec1a, Clec7a, Clu, Cmpk2,
Cryab, Csf1r, Cst7, Ctsb, Ctsd, Ctsh, Ctss, Ctsz, Cx3cr1, Cxcl10, Cxcl13, Cxcl16, Cxcl9, Cxcr6, Cybb, Ddx60, Drd1, Dtx3l, Ecrg4, Eef2, Endou, Epsti1, Evi2b, Fcgr1, Fcgr2b,
Fcgr3, Flrt3, Fndc1, Fyb1, Galnt14, Gbp10, Gbp2, Gbp3, Gbp5, Gbp6, Gbp7, Gbp9, Gfap, Gfra1, Gimap3, Gimap4, Gm10600, Gm12250, Gm13301, Gm5859, Gpnmb, Gpr65, Gpr84, Grn, Gsn,
H2-Ab1, H2-D1, H2-Eb1, H2-K1, H2-M3, H2-Q4, H2-Q6, H2-Q7, H2-T22, H2-T23, H3f3b, Herc6, Hvcn1, I830077J02Rik, Idh2, Ifi204, Ifi206, Ifi209, Ifi211, Ifi27, Ifi27l2a, Ifi44, Ifi47, Ifih1, Ifit1,
Ifit2, Ifit3, Ifit3b, Ifitm3, Ifngr1, Igtp, Iigp1, Iigp1c, Inpp5d, Irf1, Irf7, Irf8, Irf9, Irgm1, Irgm2, Isg15, Itgal, Itgax, Itgb2, Itgb5, Klhl6, Klk6, Lag3, Lair1, Lefty1,
Lgals3bp, Lgals9, Lgmn, Lrrtm2, Ly86, Ly9, Lyn, Lypd1, Lyz2, Mpeg1, Ms4a6b, Msn, mt-Nd4l, Mx2, Myo1f, Ncf1, Nckap1l, Necab2, Nfkb2, Nhlrc3, Ninj1, Nlrc5, Nxph4, Oas1a, Oas2,
Oasl2, Olfml3, Pakap, Parp10, Parp12, Parp14, Parp3, Parp9, Pdzrn3, Phf11d, Pld4, Plek, Plekhb1, Plekho2, Pnp, Prr18, Psmb8, Psmb9, Ptpn6, Ptprc, Ptx3, Rhog, Rigi, Rassf4, Rnf213,
Rpl5, Rps6ka1, Rsad2, S100a10, S1pr3, Sack1h, Samd9l, Selplg, Serpina3n, Shisa5, Shmt2, Slamf8, Slamf9, Slc14a1, Slfn2, Slfn8, Snrnp200, Sparc, St14, Stat1, Syngr2, Taf15, Tap1, Tent5c, Tgm1,
Tgtp1, Tgtp2, Tipin, Tlr2, Tmem176b, Lcp1, Tpt1-ps3, Trbc2, Trem2, Trf, Trim21, Trim30a, Trim30d, Tyrobp, Uba7, Unc93b1, Usp18, Vat1l, Vav1, Vim, Wdfy4, Xaf1, Xlr3b, Zbp1, Zfp36l2

Gene set: Neuropeptides Modulate Astrocytes Neurogenesis GSE137052 1
Study: GSE137052
